# OA-74-FH10_10uM

Organism: Homo sapiens
Source: Harmonizome dataset NIBR DRUG-seq U2OS MoA Box Gene Expression Profiles
Set type: drug perturbation
Association: gene-drug perturbation associations by differential expression of gene following drug perturbation
Measurement: gene expression by RNA-seq

Dose=10uM, Losartan Carboxaldehyde, Cyclooxygenase-2 Inhibitors;Angiotensin AT1 Antagonists targeting AGTR1, PTGS2 (Novartis, 9802264)

Increased expression (8):
FKBP1A, RPLP2, SNRPD2, PRRX2, ABHD14B, RPS9, RPL5, RPS21

Decreased expression (3):
- CLSTN1 (calsyntenin 1)
- RDH11 (retinol dehydrogenase 11)
- CTU2 (cytosolic thiouridylase subunit 2)

Link: https://pubchem.ncbi.nlm.nih.gov/compound/9802264
